# Facilitated Optimal Elongation Rate GSE63375 2

Organism: Homo sapiens
Source: Enrichr library RNAseq Automatic GEO Signatures Human
Set type: genes differentially expressed between conditions of a GEO RNA-seq study

Up-regulated or higher (250):
ABCC2, AC011043.1, AC093838.4, ACAD11, ACAP2, ACAT2, ACHE, ACYP1, AGBL3, AGPAT4, AKAP8L, APMAP, ARFGEF3, ARG2, ARIH1, ARK2N, ATAD5, ATP6V0B, ATP6V1B2, BCHE, BLVRB, BTG2, BTG3, C15orf40, CCDC17,
CCDC186, CCDC93, CCNK, CCNL1, CCP110, CDKN1A, CDR2, CEP152, CEP43, CERT1, CHL1, CMC2, CNNM4, CRY1, CSRNP2, CYP7B1, DDB2, DDX5, DMXL2, DUSP14, DYNLT2, EEF1A1, EIF5A2, ELK4, ELL2,
ENPP1, EPHA2, ETV3, ETV5, EZH2, FAM86B3P, FANCE, FASTKD5, FBXO22, FGF2, FGFR1OP2, FOS, FOSL1, GADD45A, GALNT13, GDNF, GLS2, GNAS, GNL1, GTF2B, H2AJ, H2BC15, HACD2, HELZ2, HEXIM1,
HLA-B, HSPA4L, IDI1, IER3, IER5L, IMPDH2, IP6K2, IPO13, ISCU, IST1, KANSL1L, KHDC4, KIF22, KIZ, KRT8, KRTAP19-1, LDLR, LGI4, LRRC7, LSMEM1, LSR, LYST, MAD2L1BP, MAP3K12, MARCHF5,
MBNL2, MCM8, MGAM, MICB, MPC1, MVP, MYL6, NANP, NCOA4, NDRG4, NDUFA3, NDUFA7, NPR3, NR4A1, NRIP1, NUSAP1, OGA, OGT, ORC6, OVGP1, PABPC1L, PAQR6, PAXBP1, PCNA, PDLIM3,
PDXP, PGBD1, PHF1, PHLDB3, PHYH, PIK3C2A, PLK2, PNP, POLH, POLR2C, PPP4R1L, PRKAB2, PRPS1, PTAR1, PTGFR, PTPN1, PURB, RBM5, RELT, RHBDD2, RHBDF1, RHOBTB1, RNF166, RNF169, RNF34,
RP11-244E17.1, RPL10, RPL10A, RPL12, RPL13, RPL15, RPL18, RPL18A, RPL27A, RPL30, RPL32, RPL35, RPL36, RPL37, RPL8, RPRM, RPS10, RPS11, RPS12, RPS16, RPS17, RPS18, RPS19, RPS7, RPS8,
RPSA, RRP7BP, RWDD2B, RYR2, S100A13, SACK1D, SAFB, SDC4, SEC23B, SENP5, SGCB, SGK1, SLC12A4, SLC25A25, SLC39A7, SLC50A1, SLC5A3, SNX5, SPC24, SPHK1, SPICE1, SRSF5, ST3GAL3, STK17A, STK4,
STXBP4, SYNGR3, SYNJ1, SYTL2, TACC1, TAF3, TBC1D20, TBC1D26, TIGAR, TMBIM6, TMX4, TNFRSF10B, TNFRSF10D, TOP1, TP53INP2, TPX2, TRPC4AP, TSPYL3, TSPYL4, TTBK2, TUFT1, TUSC1, TXNRD2, UBA52, UBE2C,
UBE2G2, UQCC1, USP45, USP53, VASP, WDFY1, WDR47, YOD1, YWHAG, ZBTB10, ZBTB11, ZBTB43, ZMAT3, ZNF10, ZNF211, ZNF367, ZNF442, ZNF525, ZNF567, ZNF721, ZNF83, ZNF84, ZNF850, ZSWIM1, ZUP1

Down-regulated or lower (250):
ABCF2, ABLIM1, ACTB, ACTMAP, ADAM12, AGA, AGGF1, AGO4, ALG1, AMOT, AMZ2, ANK2, ANO4, APEX1, ARMC7, ASIC3, ASTN1, ASXL3, ATXN7L3, B3GALT6, B9D1, BCL2, BEND5, BLOC1S3, BTBD6,
C1QBP, C1QTNF1, CABLES1, CAMK1D, CAMK2B, CCDC68, CCER2, CD99, CDH2, CDH7, CDIN1, CDK5R1, CELF2, CENPS, CHMP4A, CHPF2, CHST10, CLCN6, CNIH3, COMMD4, COMT, CPTP, CTDNEP1, CTNS, CTPS1,
CXCL12, CYB561, CYB561D2, CYB5D2, DDX28, DFFB, DGCR8, DGLUCY, DHRS3, DLC1, DLX6, DNAJC14, DOK3, DSC3, EFEMP1, EFNB2, EFNB3, ELK3, ENPEP, ERBB4, ERLIN2, EXD2, EZH1, FAAH, FAAP24,
FAM114A2, FAM120A, FAM131C, FAM174C, FANCD2, FANCF, FBLIM1, FBLN5, FBXL19, FECH, FLOT2, FMN2, FOXA2, GATA6, GDF11, GHDC, GID4, GLMP, GMDS, GNAL, GNPTAB, GPC6, GRIP1, GSTZ1, HDAC1,
HEMK2, HEY1, HOXA7, HOXB5, HOXB9, IKZF3, IMPACT, ISOC2, KCNJ12, KIAA1217, KICS2, KRT10-AS1, KRT19, LCMT2, LGALS3, LIG3, LPAR3, LRIG3, LSAMP, MAP2K5, MBD3, MFAP2, MFSD1, MMACHC, MRM1,
MRPL24, MRPS12, MSRB3, MYC, MYOM2, NAGLU, NAGPA, NCKAP5, NF1, NFYC, NIN, NKAIN2, NR2F1, NR3C2, NSMCE1, ORC5, OXCT1, PABPC4, PAGR1, PARN, PBRM1, PBX1, PBX3, PDGFD, PDK1,
PDK2, PEMT, PEX10, PEX12, PFAS, PGAP3, PHACTR1, PIGN, PIP4K2C, PLK1, PMM2, PMP22, POLR3H, POMT2, PPM1H, PPP1R10, PRDM8, PRMT2, PSMD3, PSME3, PTCD2, QPRT, RAB27B, RAB36, RAD50,
RETREG2, RMC1, RND2, RPUSD1, RUNX3, S1PR1, SAP30L, SARS2, SCAMP5, SCIN, SDSL, SELENOP, SEPHS1, SERPINH1, SLC1A1, SLC1A4, SLC24A1, SLC25A24, SLC66A1, SLC7A11, SNAPC2, SNUPN, SOCS2, SPAG7, SPG21,
SPOCK1, SRSF3, SSH2, STRADA, SULT1A1, SUMF1, SYBU, TADA2A, TAF6L, TATDN2, TCF4, TCP11L2, THBS4, THEM6, TLE4, TMBIM4, TMC5, TMEM18, TMEM250, TMEM254, TPGS2, TRERF1, TRIB2, TRIM16, TRIM16L,
TRMT2B, TRNP1, TSPAN5, TSPO, TYSND1, U2AF1L4, UBE2G1, UBL4A, USF2, USP40, VPS28, VWA1, WARS2, WASHC2C, WIF1, WNT3, XKR8, YLPM1, ZBED3, ZBTB12, ZBTB14, ZC3H4, ZNF358, ZNF362, ZNF839

Study: GSE63375
